FGFR1 knockdown 96h A549
Homo sapiens, Enrichr library L1000 Kinase and GPCR Perturbations

Set type: genes differentially expressed after knockdown, knockout, mutation or overexpression of the named gene
Resource: https://clue.io/

Up-regulated or higher (300):
AAK1, AANAT, ABL2, ACR, ADAM5, ADAMTSL4, ADCY10, AFAP1, AFF3, AGFG2, ANP32CP, AP5Z1, ARL15, ARSD, ASB4, ASIC4, ATG4B, ATP8B3, ATXN3L, ATXN8OS, B3GALT1, B3GALT5, BAZ2B, BCL2, BLZF1,
BMP2K, BMPR2, BPY2, BRAP, BTRC, C2CD2L, C3orf36, CACNA1E, CACNA1G, CACNG2, CAPN10, CASS4, CBX2, CCDC82, CCZ1, CDC73, CDK5R1, CDKN2A-AS1, CDX2, CEACAM3, CELF1, CEP290, CHRNB4, CLK3, CLSPN,
CMA1, CNNM2, CNOT4, COL19A1, COQ8B, CPLANE2, CREBBP, CRHR2, CRTC1, CRYBA1, CRYBA2, CTAGE11P, CUL9, CYSLTR2, DHRS12, DHX16, DHX34, DIAPH2-AS1, DISC1, DLGAP1, DLX4, DNAH9, DNAJC6, DPP3, DRD3,
DRD4, DST, DUSP21, EDA, EDRF1, EEA1, EMX1, EPS15L1, ESRRB, F2RL2, FAM204A, FBXO22, FLJ13224, FN3K, FOXC2, FOXD3, FRMD1, FSCN2, GABRA3, GABRG3, GABRQ, GADD45GIP1, GALR2, GARNL3, GAS8-AS1,
GCM1, GCM2, GCNT4, GDAP1L1, GHSR, GJA3, GLP2R, GMEB2, GPR173, GPR25, GPR32, GPR45, GPR68, GPR75, GRIK3, GRM5, GRM7, GRTP1, GSC2, GTPBP10, GUCY1A2, H2BC11, H2BC17, H4C8, HCG4B,
HCG9, HES2, HIVEP3, HLA-DOA, HNRNPA3P1, HOXA11, HPS1, HR44, HRH3, HS3ST3B1, HTR1A, ICAM1, IDUA, IFNA1, IFNW1, IFT54, IGHA1, IGSF9B, IL10, INKA2, INTS15, INTS9, IP6K1, IQSEC3, KCNG2,
KCNH1, KCNMB3, KIAA1654, KLF8, KLHDC10, KLHL18, KLHL35, KRT19P2, KXD1, L3MBTL1, LAMB4, LARGE1, LCOR, LINC01558, LINC01587, LOC100093698, LOC92249, LRIT1, LRRC3, LUZP1, LYPLA2, LYPLA2P1, LZTS1, MAGEC2, MAGEC3,
MAPK4, MAST2, MATN4, MAU2, MED16, MGAT4B, MGC2889, MIF, MIR622, MLXIP, MMP26, MPIG6B, MROH9, MRTFA, MUSK, MYO5A, N4BP1, NAA60, NCLN, NENF, NEUROD4, NKX2-5, NME1, NPBWR2, NPVF,
NPY2R, NRP2, NTN3, OPRK1, OR10H2, OR1D2, OR1E1, OR1F2P, OR2F1, OR2J2, OR3A2, OR7A10, OR7E87P, OTOF, PAPOLB, PCDHA3, PDX1, PDZD7, PKLR, PKNOX1, PLA2R1, POU2F2, POU3F3, PPP2R2D, PPP4R2,
PRCC, PRDM5, PRKCQ, PRO2964, PRRG3, PTHLH, QPRT, R3HDM1, RARS2, RBM19, RBMXL2, RGR, RGS12, RNF6, ROBO4, RPS15, RXFP3, SAA3P, SAGE1, SCN10A, SCRT1, SEMA3D, SIGLEC8, SLC25A42, SLC34A1,
SLC38A7, SLC9A3, SNTB2, SP3P, SPTBN5, SRF, SRPK2, SRRT, ST8SIA3, STAM2, SUGP1, SUPT7L, SYNGR4, TAPT1, TBX4, TCP11L1, TECTA, TEX12, TGFBRAP1, TLL2, TLR6, TMC7, TMEM74B, TMOD2, TMPRSS15,
TNFRSF4, TPSD1, TRPV5, TSC22D4, TSPY1, TSSC4, TTC22, TUBGCP2, USP5, VPS50, WIPI2, WNT2B, XCR1, ZBTB17, ZBTB7A, ZKSCAN5, ZMYM5, ZNF335, ZNF471, ZNF484, ZNF576, ZNF613, ZNF614, ZNF749, ZSCAN2

Down-regulated or lower (300):
A4GALT, ACAT2, ACRV1, ADAM7, ADAMTS13, ADGB, ALOX15, AOC4P, AP4S1, ARHGAP26, ARHGEF16, ARMC7, ARR3, ARSF, ART1, ATAD5, ATG10, ATP11A, AUNIP, AVPR1B, B3GNT1, B4GALNT1, BAIAP3, BICDL1, BMP8A,
BTG4, C22orf31, CBX8, CCDC30, CCDC57, CCHCR1, CCND1, CCNF, CCT8, CD226, CDC25C, CDC37L1, CDKAL1, CHRNA2, CLASP2, CLBA1, CNGB3, COA7, COTL1, CPT2, CRACDL, CRISP1, CRYGC, CSF2RA, CTAGE1,
CYCS, CYP2F1, DCAF15, DCLRE1B, DDX19A, DDX28, DEFB126, DGCR8, DNAAF8, DNAH3, DPH5, DRC3, DRC8, DRG2, DUS2, E2F1, ECH1, EDDM3A, EEF2KMT, EFCAB6, ELSPBP1, ENTPD2, EPPIN, ERN2, EXD2,
FAM76A, FAM86C1P, FBXO38, FGF23, FGF3, FLJ20712, FLJ21369, FMNL1, FNDC11, FNDC8, FOXP3, FRMD8, FUT5, GDNF, GET1, GJA1, GJA8, GLB1L, GNAO1, GPATCH4, GPR31, GPSM3, GPX5, GRIP2, GRM1,
H2BC15, HEXA-AS1, HGC6.3, HMGXB3, HTR6, IBTK, ID2B, IDI2-AS1, IL17RC, INCENP, INSRR, IQCK, ITFG2, ITPK1, IVD, IZUMO4, JPT2, KAT8, KCNC2, KCNJ14, KDM4D, KIAA0485, KIF20B, KIFC1, KIR2DL1,
KIR3DX1, KLK15, KSR1, LENEP, LHX1, LILRB3, LIMK1, LIPA, LOC100128640, LOC100130331, LOC100130741, LOC100134713, LOC100288594, LOC100507424, LOC79999, LRRC23, LRRC37BP1, LY6G5C, LYZL6, MADCAM1, MAGEF1, MASP1, MATN1, MBTPS2, MCF2,
MCM3AP, METTL25B, MFAP3, MKRN7P, MKS1, MOGAT2, MPP2, MRM1, MSH4, MSH6, MUC5AC, MXD3, MYBPC3, MYNN, NAA80, NACA2, NEIL3, NEU2, NEUROD6, NFX1, NOCT, NOP14-AS1, NPPA, NSD1, NUDT18,
NUP188, OCLM, OCM2, OGG1, OPRM1, OR10C1, OR7C2, OSBPL7, OTUD7B, OXA1L, PDE4D, PEX19, PGK2, PHC3, PHF2, PHF7, PIGC, PIGO, PIWIL2, PKD2L1, PKMYT1, PLA2G3, PLAA, PMCHL1, POU3F4,
PPP5C, PRAMEF10, PRAMEF11, PRAMEF12, PRR34, PTPRS, PYGO1, QRICH1, RAB30, RAB40C, RAD51, RAD52, RAI1, RCE1, RECQL4, RECQL5, RFXAP, RHEB, RIBC2, ROS1, RPL15, RPL7, RPS12, RPS29, RPS6,
RREB1, S100A5, SARDH, SCLY, SCNN1G, SDAD1, SEC14L3, SEC23B, SEMA6B, SHPK, SLC11A1, SLC15A1, SLC26A10P, SLC29A2, SLC4A7, SLC5A5, SLTM, SMAD9, SMU1, SNW1, SPACA9, SPATA31F2P, SPR, SRR, STMN3,
STOML2, STX17, SYDE1, TAB1, TAS2R7, TBC1D29P, TCOF1, TCP10L3, TEDAR, TEX13B, TFAP4, THTPA, TIGD6, TK2, TMEM151B, TMEM186, TNNI3K, TNP2, TOP3A, TRMT9B, TSPAN31, TTC21B, TTTY2, TUBA8, UCP3,
URB2, VDAC1, VIPR2, VN1R1, VPS13D, WDCP, WDR59, WFDC8, WNT8B, YTHDC2, ZC2HC1C, ZC3H7B, ZCCHC8, ZFHX2, ZFP37, ZIC4, ZMYM6, ZNF205-AS1, ZNF286A, ZNF324B, ZNF384, ZNF468, ZNF639, ZNF76, ZSCAN12
